# Smrt Macrophage Phenotypes Tandem GSE129369 1

Organism: Mus musculus
Source: Enrichr library RNAseq Automatic GEO Signatures Mouse
Set type: genes differentially expressed between conditions of a GEO RNA-seq study

Up-regulated or higher (250):
6430571L13Rik, 9130230L23Rik, Aatk, Abtb3, Acrbp, Adam12, Adam4, Adamts19, Ak8, Amdhd2, Amer1, Apoo-ps, Aqp9, Armc7, Arsi, Atp5f1e, Rad54l, BC030867, BC049352, Bcat2, Bckdhb, Bcl2a1a, Bltp3b, Bpifb6, Bri3bp,
Btbd17, C130050O18Rik, Cacnb2, Camk4, Ccdc163, Ccnf, Cd164l2, Cd63, Cdc20, Cdca2, Celsr2, Cenpf, Cfap251, Chkb, Chst11, Chst8, Ckap2l, Cldn23, Col27a1, Col6a3, Cox7a1, Cox8b, Ctns, Dalrd3, Dcakd,
Depdc1b, Derl2, Dhrs7b, Dlec1, Dlgap5, Dnaaf19, Dnah14, Dock10, Dolk, Dusp15, Dynlt1f, Ect2, Efr3b, Egfl7, Elovl5, Endog, Engase, Enpep, Espl1, F2rl3, Fam222a, Fam78a, Fat3, Fcho1, Fer1l5,
Fhdc1, Foxm1, Frat1, Fut2b, Fzr1, Gap43, Glrx5, Gm10146, Gm10175, Gm10709, Gm11512, Gm11687, Gm11868, Gm12191, Gm13341, Gm17907, Gm20661, Gm2316, Gm29216, GM42742, Gm43302, Gm5644, Gm7206, Gm8925, Gm9429,
GM9747, Gnal, Gnpda1, Gpm6b, Gpr37, Grcc10, Gsta4, Gtpbp6, H2-Q10, Hdgfl2, Hemk1, Hgfac, Hipk4, Hk1, Hmgn2-ps, Hoxb1, Hsd17b14, Hyal2, Igkv1-117, Igsf21, Il34, Inip, Insl3, Iqgap3, Kcnn4,
Kif18b, Kif20a, Kif22, Kif2c, Kifc5b, Klhdc3, Kmt5c, Knstrn, Krt79, Ldhd, Lrrc51, Lrrc9, Lsm11, Lsm2, Lypla2, Lysmd2, Map3k11, Maz, Mcm3, Mcrip2, Melk, Mief2, Mki67, Mmp13, Msh5,
mt-Atp6, mt-Atp8, mt-Co1, mt-Co2, mt-Co3, mt-Cytb, mt-Nd1, mt-Nd2, mt-Nd3, mt-Nd4, mt-Nd4l, mt-Nd5, mt-Nd6, Mtif3, Muc13, Muc6, Mybl2, Mylk4, Myom3, NAT6, Nat8f3, Ndc1, Neil3, Nipsnap1, Nsl1,
Nsun7, Nudt16l1, Nuf2, Nxpe5, Otof, Pcdhgc5, Perm1, Pfkl, Pick1, Pla2g4b, Plekha6, Plin5, Plk1, Pllp, Poldip3, Pon1, Pramel4, Prc1, Prdm1, Prkcb, Proz, Prr11, Ptges, Pth1r, Pygo2,
Rbm4b, Rbmxl2, Rdh1, Rdh12, Rfc4, Rhov, Rnf220, Rnf8, Rpl15-ps3, Rps12-ps4, Rps13-ps4, Rps15a-ps3, Rxrg, Sapcd2, Sema4b, Sh3kbp1, Sipa1, Skp2, Slc17a5, Slc22a14, Slc38a3, Slc7a14, Slc7a3, Spef1, Spmip8,
Spx, St8sia1, Stag3, Tab1, Tbl1xr1, Tbx6, Tet3, Tha1, Tnnc1, Top2a, Tpbg, Tpx2, Trim36, Trpv1, Tssc4, Txnl4b, Vash2, Ypel1, Ypel2, Zbtb45, Zfp473, Zfp524, Zfp607b, Zfp703, Zfp949

Down-regulated or lower (250):
Gm29397, Gm6264, Mcam, Gucy1a1, Bod1l, Rbm8a2, Gm17131, Gm20547, Alas2, Nkain2, Slc38a5, GM21962, Xkr4, 9330159F19Rik, Rnf13, Cert1, Folh1, Kcne5, Slc4a7, Rpl21-ps8, Thbd, Hspb6, Vgll3, Epdr1, Fam204a,
Oma1, Gm4735, Tbx18, Zfp386, Ctbp2, Npr3, Rgs7bp, Lepr, Cpq, Gm9892, Tmem266, Gm9830, Nexn, Rbm46, Plpp3, Reep1, Gnao1, Hdx, Gm44911, Slf1, Hpgd, Bcl2, St7, Scn3b, Rab38,
Gm9083, Nsg1, Gm6136, H3c4, Chn1, Oas1c, Zc2hc1a, Gnb5, Acta1, Cibar1, Manea, Ccdc141, Rps12l1, Zbtb8b, Cystm1, Srp54a, Pakap, Ifit1bl1, Tle1, Proser2, Fam177a2, Tmed2b, Asb7, Sh3tc2, Mthfsl,
Dusp8, Abhd14b, Mylk, Homer2, Etv5, Gm4767, Zfp808, Rps12, Rock2, Trhde, Bcl6, Tpr, Ccdc82, Rpl10a-ps4, Tmed5, Parp3, Boc, Zfp982, Il13ra2, Adamts1, B3galnt1, Pdlim5, Aqp5, Fam174b, Tm4sf1,
Ranbp17, Gm7899, BC067074, Pter, Dnajc6, Znf41-ps, Fstl3, Rnpep, Gm45038, Cav2, Cyp2b23, Sp3, Mllt3, Eif2s3y, Map1b, Jak2, Dtna, Rxylt1, Sp2, Dhx32, Ints8, Cntln, Slc2a13, Naip1, Gm8237,
Gpr27, Trim43c, Zfp1003, Esyt2, Cdc42bpa, Has1, Slc7a1, Tgfb1i1, Evc, Nr4a3, Pagr1b, Klb, Sgce, Gm10182, Fmr1, Prdm5, Phtf1, Ca12, Prkd3, Ppfia3, Gm14412, Gm12346, Cers5, Gabra4, Gnaq,
Shroom2, Ctdsp2-ps, Stbd1, Ubxn2a, Tmtc4, Lypd6b, Tdrd7, Gm6682, Vat1l, Usp54, Rrm2b, Gm13464, Zc3h12b, Fam149a, Ptges3l, En1, Maoa, A630073D07Rik, Dgki, Xdh, Hykk, C6, Prps2, Nxf2, Tshr,
Prrg3, Snn, Map3k7cl, Isg20, Myh14, Selenoi, Unc13b, Mark1, Gm10335, Cep162, Ncor2, Myl12a, Gm21981, Igfbp2, RP23-419K14.11, Cep70, Sox8, Gm14584, Lgalsl, Magi3, Eepd1, Agtpbp1, Gjc1, Ephb6, Map6,
Ina, Arhgap21, Heca, Csrp1, Oxtr, Gm14444, Ptges3-ps, Ube2j1, Glp2r, Evc2, Rhou, Hectd2, Gm8399, Sult4a1, Pde8a, Pdgfc, BC003331, Zfp97, Unc79, Aff2, Cadps, Pkp2, Nnt, Mycbp2, Zfp820,
Cav1, Slc16a12, Acta2, Tmem243, Pnma2, Pwwp3b, Ptpn11, Gm14416, Hacd2, Thap6, Gm20521, Tln2, Fhip1a, Lrrk2, Cyp2j9, Ryk, Ppm1m, Gm9775, Gm6793, Lrrc39, Zfp934, Trpv2, Hbb-bt, Hba-a1, Bicdl1

Study: GSE129369
